Organism: Homo sapiens
Source: Harmonizome dataset LINCS L1000 CMAP Signatures of Differentially Expressed Genes for Small Molecules
Set type: small molecule perturbation
Association: gene-small molecule associations by differential expression of gene following small molecule perturbation
Measurement: gene expression by L1000 assay

Increased expression (20):
- ADD3 (adducin 3)
- S100A11 (S100 calcium binding protein A11)
- MAN1A1 (mannosidase alpha class 1A member 1)
- SCD (stearoyl-CoA desaturase)
- TKT (transketolase)
- BTG1 (BTG anti-proliferation factor 1)
- CST1 (cystatin SN)
- FOXO3 (forkhead box O3)
- 1060P11.3
- SQSTM1 (sequestosome 1)
- HMGCS1 (3-hydroxy-3-methylglutaryl-CoA synthase 1)
- DDIT4 (DNA damage inducible transcript 4)
- F13A1 (coagulation factor XIII A chain)
- ANXA6 (annexin A6)
- PHGDH (phosphoglycerate dehydrogenase)
- SOX4 (SRY-box transcription factor 4)
- TACSTD2 (tumor associated calcium signal transducer 2)
- INSIG1 (insulin induced gene 1)
- MSRA (methionine sulfoxide reductase A)
- NEAT1 (nuclear paraspeckle assembly transcript 1)

Decreased expression (29):
- BEX3 (brain expressed X-linked 3)
- CCNB1 (cyclin B1)
- CLCA1 (chloride channel accessory 1)
- CLCA4 (chloride channel accessory 4)
- CXCL9 (C-X-C motif chemokine ligand 9)
- DEFA5 (defensin alpha 5)
- DHRS11 (dehydrogenase/reductase 11)
- DHRS9 (dehydrogenase/reductase 9)
- EPB41L3 (erythrocyte membrane protein band 4.1 like 3)
- FKBP1B (FKBP prolyl isomerase 1B)
- FOSB (FosB proto-oncogene, AP-1 transcription factor subunit)
- FRZB (frizzled related protein)
- GATA2 (GATA binding protein 2)
- GNAS (GNAS complex locus)
- NEFH (neurofilament heavy chain)
- OLFM4 (olfactomedin 4)
- PEG10 (paternally expressed 10)
- PTGS2 (prostaglandin-endoperoxide synthase 2)
- PTN (pleiotrophin)
- SERPINI1 (serpin family I member 1)
- SLC5A6 (solute carrier family 5 member 6)
- SNAI2 (snail family transcriptional repressor 2)
- SPARCL1 (SPARC like 1)
- TGM2 (transglutaminase 2)
- TIPARP (TCDD inducible poly(ADP-ribose) polymerase)
- TM4SF1 (transmembrane 4 L six family member 1)
- TUBB2A (tubulin beta 2A class IIa)
- UGT2B17 (UDP glucuronosyltransferase family 2 member B17)
- ZNF512B (zinc finger protein 512B)

Gene list: BRD-K11911061_-666_HT29_6.0_h_10.0_um
